CPC006 PC3 6H-troglitazone-10.0
Homo sapiens, Enrichr library LINCS L1000 Chem Pert

Set type: genes differentially expressed after treatment with a drug or compound
Resource: https://clue.io/

Up-regulated or higher (20):
ATF1, BCL10, BCL2L1, CASKIN2, CIB2, CRISP3, CSGALNACT2, CTNNAL1, EBLN2, GGCX, HNRNPH3, HOMER2, HSPH1, IGHM, INF2, ING1, NPC1, PCLAF, SMNDC1, ZNF451

Down-regulated or lower (33):
ABCA6, ADCK2, AGL, AHCYL2, AHR, AKIRIN2-AS1, AKR1A1, AKR1C1, ASGR1, ATXN7L1, BIRC3, CDC14B, CEP170, COPS7B, COPS8, EHMT1, ENPP1, FAIM, FGFR3, GRB10, GRN, IFNA2, LHCGR, MVB12B, NOL3,
PLEKHH3, PPWD1, PRR15L, RASGRP2, SPINK2, TRPM3, TUBB6, ZSCAN18
